Organism: Homo sapiens
Source: Harmonizome dataset Tahoe Therapeutics Tahoe 100M Perturbation Atlas
Set type: drug perturbation
Association: gene-drug perturbation associations by differential expression of gene following drug perturbation
Measurement: gene expression by RNA-seq

Increased expression (100):
PTMA, AREG, VIM, NAP1L1, RPL23, ROBO2, HNRNPH1, PABPC1, CRIM1, HNRNPA2B1, ECT2, SRRM2, KRR1, VMP1, AKAP12, MED13L, RPL35A, HERC4, EIF4B, PCNP, OLR1, HLA-A, PTMS, RAD51B, ANXA1,
RERE, LDHA, HNRNPA1, MYL6, MYL12B, EEF1A1, RPL37A, RPL37, KDM3A, DYRK1A, NACA, NHSL1, DNAJC5, ENO1, TMEM41B, GARS1, HNRNPU, S100A10, PRKDC, DYNC1H1, CNRIP1, TPT1, RPL34, PNN, H1-0,
RPS7, LARP1, PUM1, ARRDC3, MLLT10, SYNCRIP, HNRNPR, YEATS2, SLC38A1, SMC4, ERO1A, SREBF2, NSD2, YWHAE, ERRFI1, NDUFV2, TENM3, RPS8, TAF15, MSI2, PARD3, RPLP2, CLDND1, VPS8, CMIP,
MARCHF6, TRIM33, WAC, TMSB10, PRELID2, KDM1A, DST, FTH1, NAMPT, RPS24, MEMO1, EEF1G, UBA6, P4HA1, ARHGAP12, PDE8A, RPS17, RAI1, PER1, LDHB, SMYD3, ILF3, CSDE1, PTK2, ZFP64

Decreased expression (100):
SEMA3A RPS2 PDE4D STARD4 MMP12 PCDH7 ZNF804A HSP90B1 NFAT5 GAPDH NPM1 DCBLD2 NIPBL BIRC3 NLGN1 TXNRD1 SERPINB2 CLTC JMJD1C ATP5F1B CCND1 SMURF2 TEAD1 EXOC6B RAB10
NABP1 SCD IL6ST SEMA3C RTN4 TFPI MARCHF4 ACTR2 DPYD IPO7 GOLGB1 ROCK2 ZSWIM6 ANKRD17 NEGR1 KPNA4 WNK1 EDN1 FBXO11 FBXL17 TAS2R14 EIF4G2 PCBP2 MSRB3 ANKHD1
STAT1 PRKCI CALM2 SLC38A2 SPAG9 UAP1 CDK6 EPHA5 CCSER1 RPL38 CTNNA1 G3BP2 NFE2L2 FXR1 ZBTB20 DSG2 CCN2 NCAPD2 WDR70 AHR CDH12 RAB7A SQSTM1 HDLBP PAPOLA
NCOA1 PCM1 PHLDA1 HSP90AB1 HMGA2 IFT80 PJA2 SPIRE1 MPG POTEF TSC22D2 NBEA HACD2 HIVEP2 ICE1 BPTF MAP3K14 CELF2 TJP1 LCOR ATP11A AFF4 PHACTR4 CCDC88A PDCD10

Set: Almonertinib (mesylate)_A-427
Almonertinib (mesylate) perturbation in A-427 cell line (Tahoe Therapeutics)
